# RU-24969

Organism: Homo sapiens
Source: Enrichr library LINCS L1000 Chem Pert Consensus Sigs
Set type: genes differentially expressed after treatment with a drug or compound
Resource: https://maayanlab.cloud/sigcom-lincs/#/Download

Up-regulated or higher (246):
ABCE1, ACTC1, ACTR3B, ADA, AGAP1, AGT, AKR1B1, ALDH1A2, ALG6, AMD1, ANXA10, AP3M2, AP5M1, ATR, BANK1, BATF3, BHLHE41, BIN1, BLNK, BOP1, C1QA, C3, CAPN3, CASD1, CASP2,
CCDC86, CCL2, CCNB1, CCNB1IP1, CD58, CDC20, CDK1, CDK2AP1, CENPU, CHI3L1, CHI3L2, CHMP4A, CHN2, CHST2, CNPY3, COG2, COPS7A, COTL1, CRYAB, CSRP1, CTNND1, CTPS1, CTSZ, CUL1, CXCR4,
DAPK1, DDX18, DDX21, DDX47, DNAAF5, DNTT, DPH2, DRAM1, EIF1AY, EIF5A, ELP5, ENG, EREG, EZH2, FABP5, FABP7, FAM216A, FEN1, FHL1, FUT9, GABRP, GALNT12, GALNT7, GBP1, GCLC,
GDF15, GJA1, GPM6A, GPR37, GRB14, GRIA2, GSAP, GTPBP8, HACD1, HBB, HEY1, HLA-DQA1, HOPX, HOXA10, ID4, IGF2BP3, IL2RB, IMPA2, IPO5, IRF8, KANK1, KAZN, KCNJ2, KCNMB1, KDM5D,
KLHDC2, KRT10, KRT7, LAT2, LDHB, LEF1, LEFTY1, LGALS2, LGR5, LMNB2, LMOD1, LSM4, LY86, MAGEA12, MAGEA3, MAGEA6, MAGEB2, MAK16, MANSC1, MAP3K5, MAP7, MAPK1IP1L, MCM2, MCM5, MCM6,
MCOLN1, MET, METTL1, MIOS, MLPH, MMP7, MRPS35, MS4A6A, MSL2, MTA1, MTCL1, MXRA7, MYBPC1, MYC, NAE1, NAMPT, NDRG2, NEMF, NETO2, NNMT, NOP2, NPDC1, NPM3, NRCAM, NT5DC2,
OLFM4, P3H2, PCNA, PCSK1, PDE4A, PDE4B, PDE4DIP, PDLIM3, PERP, PGBD5, PLBD1, PLCB1, PNMA2, PNO1, POLE2, POLE3, PON2, POU2AF1, PRAME, PRC1, PRF1, PRKCB, PROM1, PRR7, PTGDS,
PTPRN2, PUF60, PUM3, QPCT, RAD23A, RANBP1, RANBP6, RASGRP1, RBM15B, RCAN1, RFC4, RHOBTB3, RNASE6, RPA2, RPS4Y1, RRM2, RRP15, RRS1, RTN2, S100A8, SCD5, SEL1L3, SIDT2, SLC1A3, SLC25A11,
SLC4A4, SLC7A5, SLCO4A1, SLN, SMAGP, SNX10, SNX13, SPON2, SRC, SSX1, ST18, SUB1, TFB2M, TGM2, TIGAR, TIMM13, TIMM9, TLE2, TLR4, TMEM147, TMEM158, TMEM176A, TMEM176B, TMEM185B, TMEM267,
TNFRSF21, TOP2A, TOR3A, TOX, TPM4, TRAF5, TRIM16, TRIM44, TRIP6, TRMT1, TSEN2, TSPAN13, TYMS, UBE2S, URB2, UTP18, VSNL1, WTAP, YBX3, ZNF239, ZWINT

Down-regulated or lower (243):
OGN, WDTC1, LOX, FAM117A, SFRP1, CYP4B1, LITAF, EBP, NSDHL, LSS, PRG2, ATP6V1G1, HILPDA, FN1, EIF4EBP2, NDRG1, SGCE, STXBP2, NFIB, CCNI, CBX1, TXNIP, CALCA, UCP2, LTBP2,
TGFBR2, GNG5, HSD17B4, EMP2, G3BP1, BTG3, COMP, TXNL1, SHC1, ZNF721, THBS2, IFIH1, SLC75A1, FABP4, CAMLG, XPNPEP1, SCD, MKNK2, ALDOA, ZBTB16, PDGFRL, PPOX, DCXR, MATN2, NFE2L1,
DHCR7, INSIG1, THBD, DYNLRB1, DMTF1, PLAU, SFRP4, FZD6, IFIT3, PANK3, MXI1, NAT1, THBS4, TENM3, CDKN1A, GCHFR, RNF5, PRTN3, DDIT4, OSBPL9, NPC1, CARMIL1, FLRT2, ADAR, RAP2A,
CYFIP2, CRABP2, COL14A1, BPHL, ANXA1, SQLE, IFIT1, NOTCH2NLA, WIF1, PTGS2, GRN, BTG1, GSTA1, LRRC15, CPNE1, HMGCS1, TM7SF2, CCNG2, SC5D, PIK3IP1, TUBB2A, TPSAB1, TMT1A, TOB1, IL1R1,
RPS27L, DHCR24, ACOX1, ZBTB18, CREB3L2, FDPS, CNN3, SST, FABP1, WBP1L, CDK2AP2, SDC2, MBNL2, WIPI1, MS4A3, IDI1, LRRC17, TATDN2, DEFB1, PEG10, EPX, ALCAM, GEM, SARAF, HSPA1A,
SORL1, GCA, ASPN, COL15A1, STAB1, COX7B, SNX11, ADD3, CYP51A1, SMAP1, SLC26A2, E2F2, TENT5A, ARG2, LEPROT, MRPS16, PDCD4, PHF20, TWIST1, TSC22D3, CLC, FDFT1, HSD17B7, JPT1, MMP10,
SNX7, PNRC1, ATP5F1E, ANXA5, ACAT2, COL9A3, SSR4, THBS1, SAT1, GULP1, AFF1, TP53I3, NDE1, SERF2, SELE, MAGED2, IFI44, IDS, THBS3, ENPP1, COL11A1, ALDOB, ACKR1, IFT25, HOXD1,
SCAND1, ATP5PD, FKBP5, CTSA, PDIA3, HMOX1, SEC31A, L1CAM, TXNDC9, CEP57, ALB, MMD, RHOB, ISG15, PCK1, ANXA3, TUBB2B, CHP1, SGMS1, BPIFA1, SMC1A, CDA, ATOX1, INSR, VCL,
AZU1, ACSL3, ROBO1, CADM1, ADIRF, CNIH4, BIRC3, BST2, CLEC2B, GABARAPL2, PPIB, TIMP3, DEFA4, WDR45B, PIP4K2C, APOC3, IFI27, BASP1, RDH11, STAU1, IFI6, CCN5, PBX3, CPE, MX1,
ARID4B, VAMP8, BCAM, SLIT3, MSMO1, TMBIM1, SEMA3C, BRD2, DAXX, NR4A2, CPT1A, UCHL1, MAGT1, UBE2B, CLGN, ISLR, RETN, ATP6V1H
